Organism: Homo sapiens
Source: Enrichr library LINCS L1000 Chem Pert
Set type: genes differentially expressed after treatment with a drug or compound
Resource: https://clue.io/

Up-regulated or higher (36):
- ABCB6 (ATP binding cassette subfamily B member 6 (LAN blood group))
- ABCC3 (ATP binding cassette subfamily C member 3)
- AHCYL1 (adenosylhomocysteinase like 1)
- AKR1B10 (aldo-keto reductase family 1 member B10)
- ASNS (asparagine synthetase (glutamine-hydrolyzing))
- BHLHE40 (basic helix-loop-helix family member e40)
- CLDN18 (claudin 18)
- CTSE (cathepsin E)
- CXCL11 (C-X-C motif chemokine ligand 11)
- DDIT4 (DNA damage inducible transcript 4)
- FAH (fumarylacetoacetate hydrolase)
- FOLR1 (folate receptor alpha)
- HMOX1 (heme oxygenase 1)
- IGFBP6 (insulin like growth factor binding protein 6)
- KCNN4 (potassium calcium-activated channel subfamily N member 4)
- ME1 (malic enzyme 1)
- NUPR1 (nuclear protein 1, transcriptional regulator)
- PCK2 (phosphoenolpyruvate carboxykinase 2, mitochondrial)
- PHGDH (phosphoglycerate dehydrogenase)
- PSAP (prosaposin)
- PSAT1 (phosphoserine aminotransferase 1)
- PSPH (phosphoserine phosphatase)
- PYCR1 (pyrroline-5-carboxylate reductase 1)
- RAP1GAP (RAP1 GTPase activating protein)
- RCN1 (reticulocalbin 1)
- SERPINE1 (serpin family E member 1)
- SLC1A4 (solute carrier family 1 member 4)
- SLC39A14 (solute carrier family 39 member 14)
- SLC3A2 (solute carrier family 3 member 2)
- SLC7A11 (solute carrier family 7 member 11)
- TARS1 (threonyl-tRNA synthetase 1)
- TGFBI (transforming growth factor beta induced)
- TIPARP (TCDD inducible poly(ADP-ribose) polymerase)
- TNFAIP8 (TNF alpha induced protein 8)
- TSKU (tsukushi, small leucine rich proteoglycan)
- WARS1 (tryptophanyl-tRNA synthetase 1)

Down-regulated or lower (50):
MYLK DNAJC12 PHTF2 CTNND1 CAV1 CYBA TUBA1A KRT15 CXCL12 FKBP1B HOXB2 PXDN DERA NR2F2 TBC1D9 MDK BID ANXA2 LRRC17 IGL RAB31 ADCY1 SPP1 LUM SRI
GJA1 KRT19 LXN MMP9 LOXL1 ADI1 KLRB1 PITPNC1 SMAD3 STMN1 PCLAF TMSB15A H2AX BAG3 COL5A2 FGF13 IFITM3 HLA-DQA1 CD9 C2CD5 HSPA2 CCNB2 HEY1 TSPYL5 RTN1

Set: LJP006 MCF7 24H-KIN001-043-10
